Gene list: FN3K
Species: Homo sapiens
Database: Harmonizome dataset LINCS L1000 CMAP CRISPR Knockout Consensus Signatures
Description: fructosamine 3 kinase. A high concentration of glucose can result in non-enzymatic oxidation of proteins by reaction of glucose and lysine residues (glycation). Proteins modified in this way, fructosamines, are less active or functional. This gene encodes an enzyme which catalyzes the phosphorylation of fructosamines which may result in deglycation. [provided by RefSeq, Feb 2012] (NCBI Entrez Gene Database, 64122)
Link: https://ncbi.nlm.nih.gov/gene/64122
Set type: gene perturbation
Association: gene-gene associations by differential expression of gene A following perturbation of gene B
Measurement: gene expression by L1000 assay

Increased expression (250):
PCNA, JCHAIN, CDC20, OLFM4, CXCL14, PBX1, BPHL, ID1, MCM6, LTF, SCNN1A, BIRC5, TYMS, CHKB, UNG, SDC1, GINS1, GINS2, CRIP1, H1-10, CXCL12, SNRPB, PLBD1, IDH2, CDH1,
PBLD, DHFR, DIPK1A, HTRA1, POLE2, CHST15, SLC37A4, ADD3, CCL5, ZW10, COG7, NR2F1, CYBA, PADI2, SPON1, RPS4Y1, FCGBP, NETO2, FASN, ID3, CDCA4, BAMBI, CEACAM5, CRIP2, HADHA,
LMNB1, TSPAN13, PLK1, TRIB2, UBE2C, NQO2, TAPBP, SLC6A8, IFITM1, KIF20A, CEACAM6, VCAM1, RARRES1, TRMT5, THBS1, SLC2A4RG, PXMP2, HMGB3, SFRP1, FRZB, DLGAP5, PTTG1, SLC25A11, BBOX1, SERPINB6,
AKR7A2, MMP7, GMDS, HMGB2, CYB561, CCNA2, LIG1, HPGD, NMU, PGAM1, GBA3, P3H4, PCYOX1L, SERPINB9, RPS6KA1, TSEN2, JPT1, SIVA1, PDLIM3, FABP7, CYTL1, THYN1, HAMP, MTA1, H2AX,
TUBA1A, NEBL, AQP3, NTS, CAMK2N1, ANXA6, HNRNPD, HPF1, UROS, SPCS3, HMMR, GPD1L, NUSAP1, PRKAR2B, CLCA1, RNASEH2A, PRPF4, ADORA2B, FABP1, FGFR3, DHRS11, DCTPP1, KRT19, ICMT, HMGN2,
TMX4, KAZN, CENPF, SPINT2, HSD11B2, PKM, LSM2, MCM2, ASF1B, MARCKS, SRPX, LAPTM5, TNFSF13B, NXT1, FOXG1, SPARC, DCXR, PLAT, TPX2, TOR3A, MMP9, COQ2, KIF11, FERMT1, P4HB,
SLC3A1, SERPINE2, IGFBP4, GALNT6, RPA2, FTO, SH3BGRL, AUTS2, LTA4H, TST, SLC25A15, CETN2, ANPEP, H2AZ2, TFF1, MARCKSL1, HSDL2, KRT20, FXN, CANT1, NRGN, POLR2I, SMARCD2, MCM4, CLDN3,
PTCH1, ASH2L, VDAC1, CCNB2, PIMREG, ALOX5, HEPH, TCN1, HSD17B8, IGFBP2, DIP2C, COLEC12, IMPA2, RANBP1, CKAP4, ELF3, BRCA1, SNX5, MANSC1, IMPDH2, AOC1, BCHE, CCDC85B, FAM171A1, SUMO3,
GSTZ1, LGALS13, MACROH2A2, PPP1CC, BUB3, MLF1, HMGN4, IGLL1, DMBT1, POLE3, F2R, APMAP, AHCY, FZD7, PTPRZ1, NBEAL2, SLC44A4, ADH1C, COL4A6, TMEM230, MYH10, SLC26A3, RUVBL1, METRN, BNIP3L,
POU2AF1, CDCA3, TUBB2A, GLO1, CLEC11A, GAS1, FCN1, PCK1, ECI2, CRELD2, EIF5A, SEPHS1, RGS10, CCND2, RPP40, PSMB9, NLRP2, DNPH1, YTHDF1, GDI2, CLC, MUC5B, PNMA8A, SIRT5, MB

Decreased expression (247):
ATF3, GADD45A, PMAIP1, EGR1, HSPA1A, CD55, HMOX1, CDKN1A, TRIB3, TENT5A, CXCL8, CMAHP, GAB2, NEAT1, HSPB8, ASNS, XIC, TIPARP, FOSB, DOCK9, STC2, LY96, DDIT3, IFI27, SERPINB2,
ATP6V1C1, STC1, MIR22HG, PPP1R15A, RGS5, MAN2A1, PLA1A, DYNLL1, NBPF10, CXCL2, RRAGD, CTSL, DKK1, IL6, DHRS2, MLLT11, H2BC5, NPC1, MYO1B, FRS2, SLC7A11, KYNU, PHACTR2, SGK1, GPNMB,
FRY, MCTP1, LGALS8, RGCC, GADD45B, GLUL, CYP4B1, CALCA, APOLD1, ELL2, SLC31A2, PBX3, SNAPC1, PIEZO2, PEG10, JMJD6, DNAJB2, SLC19A2, LSM5, JUNB, H2BC21, STX4, CHAC1, MET, GNG11,
VWF, SENP6, ZFP36, ELMO1, SLC38A1, P4HA2, ADM, F13A1, MTUS1, USP47, CADM1, MAGEA3, TSC22D1, MRPS30, CCN3, TSC22D2, ARHGEF2, MCOLN1, H2BC12, PCDH17, NAV3, MNAT1, IGF2R, STK26, KLF6,
BAZ2B, NRCAM, NCOA3, RGS16, TTC39A, AMOTL2, DUSP10, RNF6, GPC3, ABHD4, DST, H1-2, GLRX, ARHGAP29, ALAS1, CD163, LRRFIP1, ARL4A, AGT, DUSP5, ACSL1, AIM2, SERINC1, MYC, MAP7,
ANKRD12, HTATIP2, RABGGTB, S100A11, DDR2, NIT1, SCARB2, OSBPL9, MMP2, PLOD2, TNFAIP3, DDX3X, JMJD1C, SNAI2, TES, CCL20, TAX1BP1, GNAI1, C4BPA, FYN, TTC17, CHIC2, DLG1, KLF4, EMP1,
GTPBP2, CLDN1, NKX2-1, SERTAD2, RETREG2, ITSN2, FXR1, NUP58, SPP1, CALCOCO2, BEX1, AVL9, FMOD, KDM6A, KDM5A, LPXN, MDM2, GBP2, TAC1, RRAGC, SNTB1, MAFF, PTPN12, ITGA5, SSX1,
RNFT1, CBLB, CPD, PNN, SDC2, MGLL, ERG, HACD3, DYRK3, GSK3B, COPS5, TP63, HSPH1, MTX2, FNDC3A, ANKRD10, KLF9, ITCH, FGA, CHORDC1, FHL2, RIT1, PHIP, NDRG1, BECN1,
TM4SF1, RHOBTB3, IFRD1, FOXD1, DSG2, BEX3, NUPR1, HSPA4L, GULP1, NEU1, LYST, TMEM260, NOTCH2, CES1, YRDC, SLC3A2, C4BPB, MBNL2, RNF13, HBEGF, BCL2L2, STAT6, GFPT1, CDH5, SLC35G2,
KRT34, PERP, RBMS1, IL1R2, KHNYN, NR4A2, AHNAK, PFDN2, CHST2, CHRNA3, SYBU, AGAP1, ABHD3, RNF115, BDNF, KPNA4, GLRX2, INPP1, PELO, TTR, ALCAM, H2BC9
